Organism: Mus musculus
Source: Enrichr library Gene Perturbations from GEO
Set type: genes differentially expressed after knockdown, knockout, mutation or overexpression of the named gene
Resource: http://www.ncbi.nlm.nih.gov/geo/

Up-regulated or higher (194):
Asb13, Btf3, Stn1, TAS2R14, Arhgap12, Spaca4, Npbwr1, Mc5r, Abhd2, Btg3, C16ORF87, Or8b8, Csn2, Chrm4, Rnf170, Siglece, Rgs9bp, Or4k5, Lrrc8b, Tmem109, Sting1, Ccdc89, Clec14a, Mrgpre, Tmt1a,
Tas2r131, MRGPRX4, Tnfaip8l3, Pvalb, Fiz1, Atp6v1g3, Cd79a, Hdc, C1qa, Mamdc2, Hpcal1, Lefty2, Tmie, Taf13, Rnf148, Gpr82, Or52k2, Il36rn, Mc4r, Dpt, Or6b2, Or4l1, Srd5a3, OR5K4, Lpcat1,
Gpr87, Lect2, Pcdhga2, Diras1, Tgfa, Mgam, Grk3, Elf2, Ncoa1, Spats1, Bmx, Atp1b4, Tmem210, Peds1, Lrrc34, Armc10, OR7E24, Pacc1, Ccr10, Vim, Cxxc4, Pde6d, Kcng3, Tubb2b, Or4d1,
OR8H2, Uck1, Ninj2, Sdc1, Irf8, OR14C36, Or9a2, Slitrk6, Il11ra1, KHDC1L, Gpr65, Samd12, Oprd1, Plekhh2, Usp25, Septin10, Ripply3, Sfmbt2, Ankrd34b, Higd1c, Olr1, Bcl2l10, Rhob, Or51i2, Atp7a,
Gpr155, Sinhcaf, Kcna5, Cry2, Kcnf1, Pglyrp2, Ppp1r8, H1f6, Hoxa13, Rab19, Tlx2, Ciao2b, P2rx7, Arf1, Scpep1, Bmp10, Msx1, Tcf21, Cox6b2, MAGEA11, Rbm47, Ntsr2, Gpx2, Dusp22, Pdhb,
Vps13c, Tex19.1, Zfp128, Slc38a7, Nupr1, Ipmk, Adrb1, Acot2, C19ORF18, Or5c1, Rcsd1, Rassf10, Mb, Igfbp4, Il2rg, Rrs1, Rps15, Insm1, Dbx2, Slc15a3, Ugdh, Omd, Tceal8, Lbx1, Ubqln3,
Uts2r, Or6b1, Tyro3, Slitrk2, Sell, Rangrf, Sstr4, Map4k4, Or52m1, Kcnv1, Tmem151a, Romo1, Inpp4a, Drd4, Acad8, C16ORF74, Or13g1, Hmox1, Krt34, Or2l13, Kcnj14, Sprn, Arl1, Mpo, Sost,
Mtnr1b, Flrt1, C1qtnf6, Marchf3, Cldn5, Ssx2ip, Or1b1, Xdh, Ifit1bl2, Sod1, Kcnrg, Ptk2, Cda, Cldn23, Apoc2, Krtap15-1, Trim13, Slc5a6, Slc37a3

Down-regulated or lower (406):
Asah2, Sdr42e1, Gpbar1, Ttc5, Itpa, Ppm1k, Eras, Bcl2l15, Gk2, Or4f6, Il2ra, Ccnd2, Hoxc8, Or5d18, ZNF502, ZNF595, Glrx3, Ly96, Yipf1, Snap29, Fahd1, Nostrin, Aldh5a1, Shpk, Or6k2,
Prelid2, Rpp38, ZNF563, Snupn, Fam135a, Hint3, Slamf7, Tgm2, C6ORF118, OR5AC2, Kyat3, Fam151b, Slc39a10, Alox5, Pcdhb16, Or52b2, Wdfy1, Arrdc4, Lmo1, Avpr1b, Il1rl2, Cyp26a1, Eif5, Kbtbd11, Stk39,
Mmp12, C4ORF33, Nek7, Zdhhc2, Timp2, Or14j1, Pwwp2b, Txndc16, Tlr8, Plod2, Lta4h, CCL13, Kbtbd7, Mrps5, Gnpda1, Slc40a1, Or5ap2, Fcer1a, Bfar, Jmjd6, Vcam1, Ccrl2, Fcna, Rdh14, Myef2,
Exoc5, Ppm1g, Hscb, Agl, Rab20, Nudt19, Samd4b, Wdr1, Gtf2a2, Spty2d1, Mbtd1, Clrn1, N4bp2, Septin2, Slc2a1, Ndufb3, Ambp, Olfm4, Met, Cgrrf1, REG1B, Aqp11, Dimt1, Zbtb25, Rab3d,
Scin, Cpa3, Tmem33, Mrpl27, Eppin, Sumo1, Depdc7, Junb, Fzd3, Ppfia1, Rarres1, Gtf3c3, Efcab9, Cd84, Pilrb1, Pebp1, Chmp2a, Pfkfb1, Fpgt, Acadm, Rcn1, Clec4n, Tph1, Sfmbt1, HLA-DQA1,
Lilrb4a, Zfp82, Eno1, Grem1, Map4k3, Spcs2, Sh2d1b1, Pilra, Pdk1, Pmm1, Oxsm, Otulinl, Fyttd1, Grtp1, Ogfrl1, Plod3, Tlr4, Saa1, Osm, Or4a47, ZNF420, Prrg1, Ubtd2, Tm2d2, Lsm11,
Pon2, Reps2, Ccr1, Bloc1s3, Cd244a, Ppt2, Or52b4, C1ORF192, Or2d2, Kif5b, Plcg2, Rcbtb2, C1qtnf12, Tmem177, Peli2, Mmp8, Fabp7, Gal, Orai2, Ormdl1, Uchl5, Pudp, Il12rb2, Il1r2, Nme1,
Or52r1, Casd1, Cibar1, Rnf180, Pcdhb4, F13a1, Pip5k1b, Arid4a, Sorl1, Wwp1, Cd14, B3gnt5, Sc5d, Rnase12, C3ar1, Tex2, Smpdl3a, Tshr, Mta2, Pabpc4, C10ORF11, Wfikkn1, Psca, Slc7a11, Or6b3,
Skil, Il13ra1, Zbtb10, Csta1, Ms4a7, Pcmtd2, Slc25a33, Ckap2l, Clec4d, Jun, CYP2C9, Txndc17, Itm2a, EIF2S3, Pcbd1, Or5a1, Ptpn4, Pmp2, Cnot2, Lrrc30, Cemip2, Spz1, Iqcg, Rgs18, Chm,
Zfp322a, Clic1, Zfand3, Itgb3bp, C4ORF29, Atp11c, Dpy19l1, Arg1, Cbr1, Cfap68, Ube2n, Anapc10, Phtf2, Exosc6, Stk38l, Mtmr10, Usf2, Mettl4, Sgo1, C1d, Pstpip2, Tusc3, Tprkb, Ttc9, Tmem59,
Tmem216, Ipo7, Tlcd1, Mrpl32, Tent2, Seh1l, Nkiras1, Gstm1, Rfesd, Myadml2, Clec4a2, CCL3L3, OR8G5, Gpnmb, Cse1l, Ccr2, Or2t6, Spint4, Gstk1, Tbc1d7, Pdpn, Or51b4, Ift70b, C15ORF48, Scel,
Tial1, Timm9, Or8d1, Dsel, Angpt1, OR1J2, Hoxb13, Ppm1b, Fbxo11, Gadd45g, Calhm5, Nab1, Dcun1d1, Pgrmc1, Cacng3, Idh2, Leprot, Znrf4, Hsp90aa1, Or10g7, Atp1b1, Arl8b, Med29, Pgp, Slc27a2,
Or56a5, Ccr3, Stap1, Zfp706, Fam20c, Ppp2r3c, Sat2, Arpc1a, Hdac2, Vta1, Rtn4rl1, Or8b4, Tubb3, Oxr1, Tbc1d19, HLA-DOB, Pak1, C10ORF32, Mrpl22, Fn1, Crem, Ankrd37, Lasp1, Snrpf, Ggps1,
Stard6, Arl6ip4, Ing2, Arhgef6, Ccdc122, Il7r, Nsfl1c, C1ORF53, Mtrf1l, Ap4s1, C15ORF61, Ppp1r3d, Thbs1, Efcab7, C11ORF97, Or4f15, COMMD3-BMI1, Errfi1, Phf7, Xrcc5, Asb17, Slco4c1, Hmgcr, Ccnl2, Ube2v2,
Mycbp, Dyrk2, Kif2b, Cysltr1, Yars2, Spp1, Nf2, Bhlhe40, OR7G3, Or4s2, Rgs1, Wtap, Fas, Vps54, Ccr5, Samd9l, Adat2, Tdrkh, Bex1, Mnd1, Msr1, Trnt1, Dexi, Nudt2, Mtrr,
Rasa3, Psma3, Slf1, Gtpbp8, Ccnc, Neto2, Acp3, Pkd2, F2rl2, Cdca3, Bst1, Zxdb, Dusp16, Bbs12, Tmem65, Serinc1, Spa17, Rom1, Adrb2, Dnajb6, Nudcd1, Il18rap, OR7C1, Cdkl3, Larp7,
Creld2, OR2L2, Actr1b, Grsf1, Tnip3, Heca

Gene set: Kdm1a KD mouse GSE36347 sample 1407
Study: GSE36347
